Organism: Homo sapiens
Source: Enrichr library LINCS L1000 CRISPR KO Consensus Sigs
Set type: genes differentially expressed after knockdown, knockout, mutation or overexpression of the named gene
Resource: https://maayanlab.cloud/sigcom-lincs/#/Download

Up-regulated or higher (247):
PTPRN2, GBP2, GNA13, SLC35A3, NTS, PLPP3, SCYL2, HPSE, HAL, MDK, QPCT, LCN2, PLCB3, THBS1, PROM1, GREM1, TTLL7, HLA-DPB1, TLR2, WWTR1, SLC5A1, WNT5A, ADAM28, SYNCRIP, EDN1,
HSPA1A, PTBP3, MMP10, DACH1, GLIPR1, GALNT3, TMSB15A, GATM, S100P, ADAM10, PLK1, CCN1, CLC, CORO1C, GPR37, INPP4B, MID1, IPO7, PLAT, CCN2, VPS28, AEBP1, REPS2, BAX, RAB13,
MX2, S100A12, P2RY2, APBB2, SCARB2, UTRN, RALA, VAMP8, S100A9, CADM1, GBP1, UGGT1, ALDH1A3, CNTNAP2, ANXA2, EPHB2, LXN, MAP7, LY86, MAFB, TUBB6, ROBO1, MMP1, IRAK1, PCCB,
GDE1, NID1, TRAM1, IFI44L, HLA-DQA1, CDS1, AHNAK2, NME4, STON1, VTN, GAB2, TCN1, CPD, CES1, COLEC12, IFI44, DDAH1, PDGFRA, APOA2, TMEM123, STK26, SPON1, PHLDA2, YAP1, FZD6,
HLA-DPA1, HOMER2, PAQR4, PRKAG2, ARHGDIB, MMP3, CAP2, AZIN1, TSPAN13, RRAGD, APOA1, COG7, C2CD2, CDC42EP3, IDE, ALDH3A1, DHCR7, TNC, CLEC2B, CD44, TMEM45A, LDOC1, PLAAT3, WLS, TPPP3,
AP1S1, RND3, CASP1, TP53BP1, DSTN, AXL, RGS1, TPD52L1, TNFSF10, LAMB1, PDAP1, ADIRF, SSR1, LRP4, PALMD, PLIN2, AGR2, AHR, CCNG1, HSPB8, CCP110, HSPA2, PAPSS2, OSBPL10, CALD1,
MAPKAPK2, S100A8, WWC1, PBX3, TKT, VLDLR, FLNB, OPHN1, SLC12A2, IDH2, ADGRL2, GOLT1B, MARCKSL1, FXR1, DCUN1D4, CYBRD1, TRIM44, GSTZ1, ALDH3A2, VAT1, MYO5A, PLCB4, ARG1, PDGFA, STEAP1B,
PAWR, APOB, TMED10, ITGB3, EIF5, FZD7, AKAP12, GSDME, STEAP4, DES, HSPA6, COTL1, CALB2, MAP4K4, RAB23, NMD3, CXADR, FAIM, ETV1, CEMIP, CST6, CCDC90B, EGFR, MX1, MSH6,
COL18A1, ACOT9, EXOC5, BLNK, SNX13, MOCOS, CBR3, CXCL1, TM4SF1, DLAT, GSR, KLK6, DENND2D, TIMP2, AZGP1, PREPL, GLO1, KAZN, NEBL, FCGR2A, USP18, CHI3L1, STAR, MCUR1, NHERF1,
PLA2G2A, SMARCE1, EVI2A, PTEN, RNASE6, RARRES1, DOCK4, LAMP5, SYBU, PERP, DNAJC1, NELL2, SLC39A8, CAST, ENAH, CD46, TAP2, HTATIP2, SCD5, NBN, PABPC4, DOCK9

Down-regulated or lower (244):
LPCAT1, PPARG, CXCL2, SCN3A, EGR1, UBA1, ISLR, FGL2, CTSW, TMEM50A, SUB1, ACD, PDE8A, KLF10, BMP2K, CRYBG1, ID1, MS4A12, UBR7, GSE1, SLC16A1, PLCB1, LPIN2, FECH, DUSP2,
SP3, PDS5B, POMZP3, PBLD, DSP, HACD3, JCHAIN, MED14, KRT14, RBX1, PCMT1, BAMBI, GOLGA8A, HMG20B, GEM, FRZB, RFTN1, AGRN, SIK1, PFKFB3, CKAP2, CEACAM7, GCA, ROCK2, GADD45B,
INSIG1, GGNBP2, MME, ZBTB18, PHLPP2, PTPRE, GATA2, RBM8A, CNOT7, CHAC1, USP48, TSPAN8, ABAT, TRAPPC3, PTCH1, SDC4, ST6GALNAC2, LGALS3BP, RAPGEF2, CYBA, PFN1, CA4, PTHLH, RNPS1, SLC75A1,
SPINT2, COX7A1, IL2RG, NISCH, UBR2, XPO7, FOLR1, LDB2, SFTPB, SLC26A3, DLK1, R3HDM4, RBM47, AHCYL2, STAB1, HLA-B, IER2, EIF1AY, SORBS3, CCDC28A, UBE2N, SF3A3, BCAM, FAM162A, SCG5,
CASP2, TPI1, GSTP1, CAMK2N1, MYBL1, HOMER1, MTMR9, BSG, PPP1R13B, STX6, FABP7, B4GALT5, ISCA1, MPHOSPH9, ATP9B, IDH1, HECA, SFN, F3, BRD2, CLIC2, RBM38, HMG20A, MTRR, ATP6V1B2,
FTH1, KLK11, RAD51C, CSRP1, CCNB2, PAPOLG, ALDH8A1, AOC1, YWHAE, RAC1, SH3TC1, ADO, TBC1D15, ADD3, FBXW2, RERE, SLC22A5, UBE2E3, ARIH2, FASTKD3, NRN1, KCTD9, AQP3, BCOR, SMAD7,
TSFM, FEM1B, SLC20A1, PRPF4, DMXL2, OXTR, PCP4, IL21R, CHCHD7, ARIH1, PARM1, CLEC3B, GRB10, MAPK6, DHRS2, ITM2A, ANXA4, P2RY14, RABL3, RGS16, CCL13, SS18L1, FABP4, PAN2, ZCCHC10,
DEFB1, SPATA2, BNIP3, STC2, ATF1, CD1E, LRRC40, BNIP3L, ACADM, FBXL12, SPINK1, G3BP1, BANF1, MKRN1, LPL, PLAGL2, TTI1, APOD, MGAT2, NOTCH2NLA, WDR82, ZFP36L2, TNFRSF25, CDH1, OPA1,
DPYSL2, SMC5, TENM1, NRP1, ATP2A2, RPP38, NDFIP1, F13A1, SCML1, LGALS3, ACVR1B, CA12, XBP1, TNS1, UBE3B, TNKS, NEDD4L, SLC6A8, HACD2, EGR2, OLFML2A, SPINK2, ACKR1, SRSF6, SNX1,
RPS4Y1, FGF9, MT1X, MSX1, BMP2, SPIB, ARFGEF2, YTHDC2, NPIPA1, TARDBP, LGALS2, PKM, BCL3, MAOA, NEMP1, PDE4D, CES2, PER2, PEG10

Gene set: PTK2B
